Organism: Homo sapiens
Source: Harmonizome dataset LINCS L1000 CMAP Signatures of Differentially Expressed Genes for Small Molecules
Set type: small molecule perturbation
Association: gene-small molecule associations by differential expression of gene following small molecule perturbation
Measurement: gene expression by L1000 assay

Increased expression (27):
- 1060P11.3
- BCL6 (BCL6 transcription repressor)
- BHLHE41 (basic helix-loop-helix family member e41)
- CCR7 (C-C motif chemokine receptor 7)
- CYTL1 (cytokine like 1)
- EGR2 (early growth response 2)
- EIF1AY (eukaryotic translation initiation factor 1A Y-linked)
- EPHA3 (EPH receptor A3)
- GAS1 (growth arrest specific 1)
- GRB10 (growth factor receptor bound protein 10)
- IFI44 (interferon induced protein 44)
- IFI44L (interferon induced protein 44 like)
- IFIT1 (interferon induced protein with tetratricopeptide repeats 1)
- IRS1 (insulin receptor substrate 1)
- ISG15 (ISG15 ubiquitin like modifier)
- ISG20 (interferon stimulated exonuclease gene 20)
- KRT13 (keratin 13)
- LGALS3BP (galectin 3 binding protein)
- LY75 (lymphocyte antigen 75)
- NR4A3 (nuclear receptor subfamily 4 group A member 3)
- PCP4 (Purkinje cell protein 4)
- RBPMS (RNA binding protein, mRNA processing factor)
- RPL37A (ribosomal protein L37a)
- SAMD9 (sterile alpha motif domain containing 9)
- TCN1 (transcobalamin 1)
- TENT5A (terminal nucleotidyltransferase 5A)
- TM4SF4 (transmembrane 4 L six family member 4)

Decreased expression (29):
ADM, BMP4, C6orf62, CCDC86, CLIC4, CXCL14, EGLN3, ENPP2, FOLR1, GATA3, GCH1, GUCY1A1, IARS2, ID1, KLK5, KPNA2, LGALS1, LPAR6, MAP7, MEF2C, PDGFC, PDGFD, POLR1D, RHOH, RNASE1,
RND3, TGFBI, TRIB2, ZNF586

Gene list: BRD-A38898897_-666_HEPG2_6.0_h_10.0_um
